# ERF

Organism: Homo sapiens
Source: Harmonizome dataset CM4AI KOLF21J CRISPRi Gene Perturbation Atlas
Set type: gene perturbation
Association: gene-gene perturbation associations by differential expression of gene A following perturbation of gene B
Measurement: gene expression by RNA-seq

Ets2 repressor factor. Members of the ETS family of transcription factors, such as ERF, regulate cell proliferation and differentiation. They share a highly conserved DNA-binding domain, the ETS domain, that recognizes the sequence GGAA/T (de Castro et al., 1997 [PubMed 9192842]). For further information on ETS transcription factors, see ETS1 (MIM 164720).[supplied by OMIM, Mar 2008] (NCBI Entrez Gene Database, 2077)

Increased expression (235):
MEP1B, HTR6, DNAJC5G, SERPINA11, NANOS2, GJB3, FOXR1, ARHGAP36, SIGLEC7, GRIA2, OR11H4, LILRA5, ZACN, P2RY8, FABP9, MS4A6E, GPR6, SIX2, TMPRSS11A, IL4I1, COL20A1, CD274, BIRC3, CYP4F12, HAS1,
MYO1H, GYS2, ITIH6, RTP3, CHRNA10, CAMK1G, HRG, WFDC13, ALDH1A1, JCHAIN, ATOH8, OXT, SFTPB, GUCY2D, GNAT3, HCST, SLC28A3, KCNE4, KCNE1, PAEP, MUC22, ACADL, CALHM4, LY6H, GCSAM,
C15orf62, RNF183, CCDC42, PRG4, LGSN, DDTL, STARD6, DNAAF1, CAPN9, CLDN16, TMEM272, EZHIP, GARIN1A, MPIG6B, TMOD4, ALDOB, OTOF, GPX5, CLDN14, UTS2, CCR4, NPFF, CHRD, CRLF2, PCDHB13,
OAS3, ISM2, OR2A25, FPR3, FAM153A, SLC22A10, AGT, MAG, GOLGA6L4, PIWIL3, C1QL3, PGC, TLR5, TLR1, IL6, SCRT1, ZIC4, TMCO2, SLC22A14, AOC1, CD177, EFCAB3, HSD17B13, OTC, KLHL1,
KLHL6, C2orf66, MKRN3, ERICH6B, KCNF1, PCDHAC2, EDN1, DNAJB13, ANKRD62, TDRD10, CIDEA, COL11A2, OR3A1, SMIM22, MBOAT4, FNDC9, CCL27, CD5L, CPA2, TCAP, NYX, DEFB135, C1orf105, DAOA, C11orf42,
FAM151A, C10orf105, SLC36A2, PLCD4, TMEM31, TPPP2, GABRR1, FOXE3, SHISA8, ZDHHC24, TEKT1, CYP26B1, SLC22A24, CHIT1, ANKRD53, LY6G6C, DEFB134, PXT1, CYP2C19, CD80, ANXA1, PTCRA, GRAPL, CIB3, CIB4,
TMPRSS12, SLCO1C1, TGM1, ADAM29, TAS2R46, TRAF3IP3, ANGPTL5, CLNK, MST1, PTGDS, OR52I2, ECM1, ACSM4, SLC7A4, NTSR1, SHBG, ELFN1, HPGD, FAM240C, FHIP1A, MAGEL2, H2BC15, SPTLC3, DSN1, EIF1AX,
DNMT3A, KPNA4, C17orf67, ZFTRAF1, CFAP298, DNAAF3, CFAP91, CITED1, PTGS1, LYST, GLIPR1, JOSD2, GAB3, LINC02560, ATP5MGL, NLRP1, TNFAIP6, RABL3, PROKR1, PSTPIP1, RPL6, ZFAND2A, ENTREP1, CDK9, DDX54,
MCM8, C5orf63, KIFAP3, ATP1A3, LEFTY2, BZW2, CATSPERT, GCLC, ZNF546, ATXN7L3B, TXLNG, AREL1, NUDT14, GIPR, PER3, MSMO1, RAC1, NBEAL2, ZNF189, CAV2, ADGRL3, ARNT2, ARHGEF9, WNT5B, RIN1,
CBX4, IARS1, RALGDS, EPB41L1, HAS2, BDP1, PARP11, TMEM150A, PDHB, ZNF583

Decreased expression (107):
- PRSS53 (serine protease 53)
- LCAT (lecithin-cholesterol acyltransferase)
- SAR1A (secretion associated Ras related GTPase 1A)
- ABCC3 (ATP binding cassette subfamily C member 3)
- S100B (S100 calcium binding protein B)
- VSTM5 (V-set and transmembrane domain containing 5)
- ALKBH5 (alkB homolog 5, RNA demethylase)
- PSPN (persephin)
- FGF16 (fibroblast growth factor 16)
- LRRC41 (leucine rich repeat containing 41)
- FGF23 (fibroblast growth factor 23)
- ITLN2 (intelectin 2)
- MEI1 (meiotic double-stranded break formation protein 1)
- TFAP2E (transcription factor AP-2 epsilon)
- ANP32E (acidic nuclear phosphoprotein 32 family member E)
- TOMM40 (translocase of outer mitochondrial membrane 40)
- PLEKHA3 (pleckstrin homology domain containing A3)
- TMEM107 (transmembrane protein 107)
- GABRR2 (gamma-aminobutyric acid type A receptor subunit rho2)
- GYPE (glycophorin E (MNS blood group))
- SLC46A3 (solute carrier family 46 member 3)
- F7 (coagulation factor VII)
- TDRD1 (tudor domain containing 1)
- OPRL1 (opioid related nociceptin receptor 1)
- SEMA3G (semaphorin 3G)
- OVOL3 (ovo like zinc finger 3)
- FIMP1 (fertilization-influencing membrane protein 1)
- HRH1 (histamine receptor H1)
- GPD1 (glycerol-3-phosphate dehydrogenase 1)
- FXYD3 (FXYD domain containing ion transport regulator 3)
- ARMC12 (armadillo repeat containing 12)
- OR2F1 (olfactory receptor family 2 subfamily F member 1)
- WFDC1 (WAP four-disulfide core domain 1)
- NRIP2 (nuclear receptor interacting protein 2)
- SV2C (synaptic vesicle glycoprotein 2C)
- PDCD1LG2 (programmed cell death 1 ligand 2)
- OR4D1 (olfactory receptor family 4 subfamily D member 1)
- PIERCE2 (piercer of microtubule wall 2)
- RIBC1 (RIB43A domain with coiled-coils 1)
- DNAH10 (dynein axonemal heavy chain 10)
- WNT16 (Wnt family member 16)
- MYADML2 (myeloid associated differentiation marker like 2)
- APOH (apolipoprotein H)
- PLA2G2C (phospholipase A2 group IIC)
- EFNB1 (ephrin B1)
- CLDN23 (claudin 23)
- MAP9 (microtubule associated protein 9)
- MYO1C (myosin IC)
- PLEKHG4B (pleckstrin homology and RhoGEF domain containing G4B)
- ACKR4 (atypical chemokine receptor 4)
- PPM1B (protein phosphatase, Mg2+/Mn2+ dependent 1B)
- SLC38A12 (solute carrier family 38 member 12)
- PELP1 (proline, glutamate and leucine rich protein 1)
- RNF40 (ring finger protein 40)
- SRM (spermidine synthase)
- ZNF527 (zinc finger protein 527)
- CIAO1 (cytosolic iron-sulfur assembly component 1)
- DLG4 (discs large MAGUK scaffold protein 4)
- HDAC7 (histone deacetylase 7)
- SS18L2 (SS18 like 2)
- COL6A1 (collagen type VI alpha 1 chain)
- UGGT1 (UDP-glucose glycoprotein glucosyltransferase 1)
- GABRB3 (gamma-aminobutyric acid type A receptor subunit beta3)
- STX1A (syntaxin 1A)
- PRSS35 (serine protease 35)
- CFAP95 (cilia and flagella associated protein 95)
- CRIM1 (cysteine rich transmembrane BMP regulator 1)
- ADAM23 (ADAM metallopeptidase domain 23)
- UNC80 (unc-80 subunit of NALCN channel complex)
- BOLA2B (bolA family member 2B)
- HAP1 (huntingtin associated protein 1)
- PPM1M (protein phosphatase, Mg2+/Mn2+ dependent 1M)
- TAPBPL (TAP binding protein like)
- ARPC5L (actin related protein 2/3 complex subunit 5 like)
- BLMH (bleomycin hydrolase)
- NOC2L (NOC2 like nucleolar associated transcriptional repressor)
- COL28A1 (collagen type XXVIII alpha 1 chain)
- FDXR (ferredoxin reductase)
- DHRS7B (dehydrogenase/reductase 7B)
- UBTF (upstream binding transcription factor)
- GTF3C2 (general transcription factor IIIC subunit 2)
- PPP1R9B (protein phosphatase 1 regulatory subunit 9B)
- SLC5A10 (solute carrier family 5 member 10)
- YBX3 (Y-box binding protein 3)
- C19orf85 (chromosome 19 open reading frame 85)
- SPIDR (scaffold protein involved in DNA repair)
- RPUSD1 (RNA pseudouridine synthase domain containing 1)
- ZNF214 (zinc finger protein 214)
- ACTR1A (actin related protein 1A)
- SSU72 (SSU72 homolog, RNA polymerase II CTD phosphatase)
- PARL (presenilin associated rhomboid like)
- CISD3 (CDGSH iron sulfur domain 3)
- NLRX1 (NLR family member X1)
- GHDC (GH3 domain containing)
- CERCAM (cerebral endothelial cell adhesion molecule)
- GDAP1L1 (ganglioside induced differentiation associated protein 1 like 1)
- MNS1 (meiosis specific nuclear structural 1)
- ZNF37A (zinc finger protein 37A)
- NFKB2 (nuclear factor kappa B subunit 2)
- PRR12 (proline rich 12)
- EGFL8 (EGF like domain multiple 8)
- RIPPLY2 (ripply transcriptional repressor 2)
- OAF (out at first homolog)
- ARSB (arylsulfatase B)
- HAPLN4 (hyaluronan and proteoglycan link protein 4)
- POPDC1 (popeye domain cAMP effector 1)
- PTPN12 (protein tyrosine phosphatase non-receptor type 12)
